Organism: Homo sapiens
Source: Enrichr library LINCS L1000 Chem Pert
Set type: genes differentially expressed after treatment with a drug or compound
Resource: https://clue.io/

Up-regulated or higher (44):
ADH5, AGO2, ANGPT2, ARHGAP28, ARID5B, BATF, BCKDK, BTN3A2, C1orf56, CA12, CARMIL1, CBFA2T2, CBLL1, CDC20, CEP68, CHD4, CIZ1, CLPX, CLTA, CLU, CRLF1, CYP1A2, CYP39A1, DSG2, EDA,
ENSA, EP400, FOXG1, HSPH1, IL22RA1, IPO9, MIA2, MTMR7, NOTCH1, OGFOD1, PDE4DIP, PIGH, PROS1, PSRC1, PXMP2, SNX6, STX1A, TRIM13, ULK2

Down-regulated or lower (19):
- ACTN2 (actinin alpha 2)
- AFF1 (ALF transcription elongation factor 1)
- AKR1B1 (aldo-keto reductase family 1 member B)
- ARHGAP25 (Rho GTPase activating protein 25)
- BAHD1 (bromo adjacent homology domain containing 1)
- CACNA1I (calcium voltage-gated channel subunit alpha1 I)
- CHD7 (chromodomain helicase DNA binding protein 7)
- EED (embryonic ectoderm development)
- FDFT1 (farnesyl-diphosphate farnesyltransferase 1)
- FKBP4 (FKBP prolyl isomerase 4)
- HNRNPAB (heterogeneous nuclear ribonucleoprotein A/B)
- ICAM3 (intercellular adhesion molecule 3)
- IL27RA (interleukin 27 receptor subunit alpha)
- KIF5C (kinesin family member 5C)
- NOSIP (nitric oxide synthase interacting protein)
- NPR2 (natriuretic peptide receptor 2)
- RAC2 (Rac family small GTPase 2)
- SLC25A46 (solute carrier family 25 member 46)
- TUBB6 (tubulin beta 6 class V)

Set: CPC014 MCF7 6H-BRD-U43867373-10.0
